Organism: Homo sapiens
Source: Harmonizome dataset CMAP Signatures of Differentially Expressed Genes for Small Molecules
Set type: small molecule perturbation
Association: gene-small molecule associations by differential expression of gene following small molecule perturbation
Measurement: gene expression by microarray

Increased expression (99):
FASTK, CREBZF, DNAJC16, SH2D3A, ACAN, SCD, ZSCAN26, RAB11FIP5, ARRB1, EID1, CXCL8, PDGFB, ASB8, PAK4, G0S2, CRMP1, APP, N4BP1, TLE4, NMT1, CRTC1, CACFD1, TBX6, CCDC71, TMEM70,
GMDS, HOXC4, ARFGAP3, HNMT, KRT6B, ATPAF2, GNG4, PLSCR1, MIR9-1HG, SCAMP1, CHMP6, ALDH3B1, STAT5A, APOBEC3C, AKTIP, ME1, LILRA2, DRC4, TCP11L1, HMGCS1, POLR3G, FAM3A, SAT1, ZMYM6, RASGRP2,
KIFC3, DDX60, HTRA2, TSC22D3, MTM1, SPTB, RRP1B, KLK1, ZNF79, NPM3, SLC67A1, GTF2F2, CD46, LILRB1, LILRB2, KLF5, ZNF747, STK16, AP1G2, NUDT2, TUBGCP2, TBC1D4, PKP3, MINDY3, IDH3G,
RNF216, GOSR2, TPD52L1, ALPK1, NUP160, ST6GALNAC4, ARVCF, THY1, KLHL18, PIAS4, TMED1, TNFRSF21, RHO, WSB1, COX6A2, TRAPPC14, KLF2, VGF, MOB3B, CADM1, RUSF1, KCNA3, CYSLTR2, TRABD

Decreased expression (99):
AGO2, ANKRD46, ANKZF1, ARID4A, ASAP1-IT1, ASPM, ATG9A, AXIN1, BAHD1, CATSPERZ, CCNB1, CDC20, CDK5RAP2, CDKN3, CENPE, CMTR1, CPNE1, CS, CTDP1, DEPDC1, DHRS7B, DLGAP5, DPYD, EDAR, EEF1AKMT3,
FAM114A2, FAM53C, FANCF, FMNL1, FOXK2, FOXM1, FPGS, FUBP3, GAB2, GINS4, GUSBP3, H1-10, H1-2, H1-4, H2BC7, H4C3, HIRA, HMMR, IP6K1, KIF11, KIF14, KIF18A, KIF20A, KIFC1, KIZ,
KLHDC10, LOC642236, LRPAP1, MED22, METTL4, MLPH, MYL12B, MYLIP, NABP2, NDC80, NDUFA1, NME6, NUBP2, PEMT, PHACTR4, PHLPP1, PKN1, PLK1, PNRC1, PPP1R10, PPP3R1, PRC1, PRKRIP1, PSRC1, RGP1,
RNASEL, RNF103, RRN3, SEC61B, SLC10A1, SLC1A5, SLC35H1, SNX6, TCTN2, TGS1, TMEM131L, TMEM184B, TOP2A, TOR4A, TSR2, UBE2C, UBQLN4, UNKL, WDR26, ZC3H4, ZCCHC2, ZKSCAN4, ZNF32, ZNF652

Gene list: verapamil-2009
